Organism: Homo sapiens
Source: Harmonizome dataset NIBR DRUG-seq U2OS MoA Box Gene Expression Profiles
Set type: drug perturbation
Association: gene-drug perturbation associations by differential expression of gene following drug perturbation
Measurement: gene expression by RNA-seq

Increased expression (7):
- VAPA (VAMP associated protein A)
- RPL41 (ribosomal protein L41)
- TIMM8B (translocase of inner mitochondrial membrane 8 homolog B)
- TPM2 (tropomyosin 2)
- C19orf33 (chromosome 19 open reading frame 33)
- SNRPD2 (small nuclear ribonucleoprotein D2 polypeptide)
- NDUFB7 (NADH:ubiquinone oxidoreductase subunit B7)

Decreased expression (4):
- ACER3 (alkaline ceramidase 3)
- MYT1 (myelin transcription factor 1)
- RUNDC1 (RUN domain containing 1)
- FXN (frataxin)

Gene list: AB-10-RE65_0.01uM
Dose=0.01uM, 3-Hydroxy-4-[6-[methyl-(2,2,6,6-tetramethylpiperidin-4-yl)amino]pyridazin-3-yl]benzonitrile, splicing modulator targeting RNU1-4, SNRPC, RNU1-3, RNU1-2, RNU1-1 (Novartis, 136253042)
Link: https://pubchem.ncbi.nlm.nih.gov/compound/136253042
